Organism: Homo sapiens
Source: Enrichr library L1000 Kinase and GPCR Perturbations
Set type: genes differentially expressed after knockdown, knockout, mutation or overexpression of the named gene
Resource: https://clue.io/

Up-regulated or higher (300):
COLQ TNFRSF9 FAM76A CCDC30 BAG4 BTC ZNF154 VKORC1 MAP2K5 TBX4 EIF4E2 ZNF362 GRIN2B OR7E156P IFNA6 GLP2R FADS1 TCP11L1 SAMD4A CACYBP NOTCH2NLA DVL3 POLR3C SPACA1 TBL3
H6PD PLBD1 SKP2 FKRP KISS1 FAAH SPDL1 AGPAT4 ZKSCAN5 SPTLC3 DGKQ OGA GPR85 PDGFA LAGE3 PTPN21 APTX VIPR2 RHO CACNA1B LOC100508797 NF2 C11ORF48 PDZD7 RPSA
FOXB1 KLF12 RFXAP H2BC15 GRK6 ZC3H7B ADARB1 LOC100294145 KRT35 KIF25 FAM120C IL12RB1 FBXW10B THOC5 MDM2 ASGR2 CHD3 SHFL RDH8 DOCK5 CDK19 ID2B IGLV6-57 RAB11FIP3 CYRIB
EHHADH POLQ SMPD2 OR10H2 LIME1 ZYX CGA MXD3 RAD52 THPO KLF8 EFNA4 PDK3 CROCCP3 TUBGCP5 ASMT C1QBP KLHL22 RRP9 SH2D4A NPY6RP XRCC4 CLOCK C1orf115 NUDT7
HUS1 ADRA1A OR2W1 AGBL3 RBM28 PKD2L1 NLGN1 MCM6 GH2 HPX AMZ2 OR7A17 RHCG CT62 ELP6 OR2B6 CEP135 APOOL EPHX2 ST8SIA3 KIF17 RNASEH1 MAGIX ATOX1 DOCK9
H4C13 LOC100130331 PRKACG FZD7 PLA2G3 GPR50 ITCH RIC8A LYRM9 IFT122 LAS1L USP25 MAD1L1 DGKE CYP20A1 PCDHA2 ZFR2 SPAG11A VEGFB SIX2 PAK2 PPP1R37 GAPDH VHL METTL2B
TSEN2 TARBP2 PAQR4 DUSP21 SEMA5A TRMT1 CEP290 MBP RPL39 GON4L APLP1 DCAF17 C5AR2 CRLF2 SLC24A1 ITIH3 SLC25A30 ACOX2 POTEKP NDUFAF5 KATNIP FBXO4 INCENP AIRIM FAM193A
RAB40A ABCC10 QTMAN LPCAT1 ICE2 PDCD1LG2 LILRP2 MYC FLJ11292 DNASE2B LOC400084 TBX1 SPATA31F2P TUBG2 CACNA1H CXCL6 WRNIP1 TEX41 TBC1D5 ZNF355P FAM106A RPL6 BFSP2 ZFHX2 LBP
KRT33A MKRN2 INPP5B NR1H3 ACTA2 SRC EEF2KMT XYLB ADAM18 CYSLTR1 HESX1 GPR37L1 VTN RPL23AP32 FCHO1 TAF1A ZNF460 HABP4 DDX52 COL4A4 MGC2752 FOXP3 PRKCQ IMP4 SGCB
RXRB USP32 HSD17B10 MASP1 ZBTB20 ZNF234 ANXA2P1 GRINA NDNF LINC00339 KRTAP4-7 FGF23 CCDC85B BPNT1 MAGEL2 LOC441204 ARR3 GGCX TFB1M GHRHR CD19 SNRNP25 LOC100505960 OCLM EPCIP
PPIL2 LINC01711 ZSCAN12 MID1IP1 KRT32 RO60 KRTAP9-9 PRDM10 CYP2U1 RARB PRDM8 KIAA0753 IL17A PTGS2 SF3B5 KCNK13 PGP NOP14-AS1 TAS2R4 SLC18A1 USP22 TPT1P8 ATXN7L1 POLR2C RNF40
GTF3A SLC25A1 AMELY RAD21L1 PPY2P COMMD8 ABCF1 ECI1 MICALL1 CTNS LRIT1 WDCP AKIP1 CHEK2 EXOG CHAF1B TMEM209 MYO15A GNL3LP1 ACTB TIA1 UBE2O POU1F1 CLCN5 CPN2

Down-regulated or lower (300):
H2AP, OSBPL10, SLC38A2, PSMD7, ZNF638, TBX6, TSPO2, RBM26, PHLPP2, IL2RB, CACNA1I, GLMN, MAPK14, RSAD2, CBL, DOP1A, PSIP1, PSMA2, SLC35B1, CCIN, DHX58, ADCY8, CSNK1E, SLC6A7, CHRNA6,
BTNL3, CRYBA1, GAS8-AS1, GPD2, PRSS53, LGI1, DYNC1LI1, SNTB2, ENDOU, CASC3, LOC100130741, GMEB1, KPNA1, TNPO2, NDUFB4, DUS2, IL13, ATP5PB, PLCB2, KLHL11, NFKBIL1, INSL5, GNAS, SMARCC1, INHBA,
SNTG2, RCE1, RPS13, TNR, WSB2, CCDC82, DDAH1, EIF4G2, NAB1, ASF1B, RNF186, GPR161, LOC730227, SCN9A, AQP6, TMC7, PDGFRB, ATP11A, ADAM5, GJA9, ADAM30, RCVRN, C14orf93, CCNB1, HOXB3,
MEA1, ASB6, RPS28, PRPH2, PML, TSSK1B, SBNO2, ARL4D, TCEA2, IMPDH1, ATP5IF1, ANKRD12, PCDH1, EPN1, TARDBP, RND2, SH3BP1, RERE, DNAH6, CALB2, URGCP, NAA35, PNLIPRP1, LYPLA2P1, THAP11,
ANKLE2, PRKAA2, SLC13A4, MED13, BUB1, LENEP, WDR55, NEURL1, HRH4, TLX1, MAPK8, GPR31, PSD4, TUT7, RBMXL2, TEX11, UST, OR2J3, SOX2, ACRV1, CIAPIN1, C22orf46P, PLA2G2F, IL36G, ANXA2,
GFOD2, AGRN, ADM, CEACAM3, ARHGEF16, BEND5, CC2D1A, KCNK7, PRKAR1B, STAU2, ARHGEF5, INF2, WDR7, ADARB2, BAZ1A, MCHR1, MILR1, WNT8B, B3GALT5, CDC14A, GNAT2, TCL6, HNF4G, TAF2, GRIP1,
LIMS1, P2RX6, HLCS, ITGA5, HDAC4, CCDC40, PLPPR2, KIAA0485, PFDN1, NOL9, MCPH1, TIMM9, WNT6, SAYSD1, SEC61B, CDSN, HIGD1B, LMTK2, TMX4, DNAJC16, TRAF2, POU2F3, PDE3A, RABGAP1, USP21,
PTPRO, ASIC4, KIDINS220, TRBC2, GRIK5, ULBP1, GPR75, PIK3R4, CHPF2, FNTB, SLC35G2, TBX2, SNED1, GP5, CCDC7, CBLN1, DLEC1, MTOR, TEX13A, OTUB2, DGCR11, CNTNAP2, HMOX2, KLKB1, PSG9,
LINC03124, GLYR1, POLDIP3, PCDHB6, TRIM10, SDK2, NGDN, LGALS13, ADGRL1, RET, LRRC14, SLC6A2, DNAJB12, NSD3, PTK2B, WDR59, ABCG4, NDUFB2, SLC5A2, NPDC1, LEF1, S100P, THEM6, POU6F1, CCDC177,
CD44, FAM120A, MAX, NUP88, TTC13, FEV, BSDC1, LOC79999, ICMT, ASF1A, LMF1, ADGRE3, NPHP4, TOP1, ADGRV1, AKAP6, MAP2K4, CSF3, CHRNB3, FAM182B, AVL9, LOC646934, AMBN, RAP2B, MAP7D1,
RPS18, COG2, CHMP7, YIPF6, PINK1, SFRP5, SMPD1, BICD2, DIS3, UBE2D2, MAPRE2, TRAPPC3, OCM2, ATRN, NUP153, CRYBA2, NRXN1, XPO4, CACNA1E, NME1, CNNM2, AFF2, FOXC2, DES, ABCB9,
ASS1, TCF7L2, PAQR5, MCM5, PTPRC, ARMH3, LHX6, IL16, SMPD3, CRKL, CCDC33, ANKRD34C, ZEB1, PLEKHM1, VENTXP1, PCDHGA11, GUCY1A2, SCAND2P, GLS2, NAIP, DHFR, NFATC1, MCUB, TEDAR, PCNX2

Set: CSNK1E knockdown 96h HCC515
